GSE241031_0_v_7_abemaciclib_human
Homo sapiens, Harmonizome dataset RummaGEO Drug Perturbation Signatures

control (biological replicate cell line ls8817 dedifferentiated liposarcoma tet fmdm2 vs 72h (biological replicate cell line ls8817 dedifferentiated liposarcoma tet fmdm2 (RummaGEO, )

Study: GSE241031
Link: https://rummageo.com/term-search?q=GSE241031
Set type: drug perturbation
Association: gene-drug perturbation associations by differential expression of gene following drug perturbation
Measurement: gene expression by RNA-seq

Increased expression (35):
ASPDH, BMP10, CNGA3, CPQ, CSNK1D, CTLA4, CTSB, DCX, ENO4, FBXL15, FCGR1A, HSPB9, IDUA, INTS1, JOSD2, KIAA0513, LZTR1, MAN2A2, MAN2B1, MICALL2, PKD1, PKD2L1, PRICKLE1, QSOX1, RAB43,
RGS22, RPS6KA2, SAMD9L, SEZ6L, SGSM3, SYNPO2, TMEM98, TRIOBP, TRPM4, VRTN

Decreased expression (114):
CKS1B, MYBPC1, CDCA3, MAD2L1, TMED8, NCAPG2, CGGBP1, TCF19, CKAP2L, SHCBP1, TK1, DHDDS, KIF14, KIF15, TCF20, RBM15, SGO1, GTSE1, KIF4A, ING3, AURKB, CCDC18, USP37, XAGE1A, ZNF98,
ATAD5, HMGB2, CEP55, BIRC5, CDC20, PCBP2, PRC1, HJURP, CCNF, NRM, PIGU, PRR11, KNL1, TROAP, CWC25, GRPEL2, RUMY2, ERCC6L, HAUS6, TTC13, BUB1B, TOP2A, DEPDC1, TTK, NEIL3,
TOP3A, CENPF, CEP57L1, KIF2C, TMX1, FBXO43, ZNF695, CD3D, LRIF1, SPC24, LYPD3, SBNO1, CDC25C, PIMREG, KIF18B, NEURL1B, ASF1B, KNTC1, ARL6IP6, SLC4A8, CEP97, CDCA2, RTKN2, ZDHHC20, CDCA8,
ESPL1, B4GALNT1, UBE2C, SLC39A5, HASPIN, NEK2, KIFC1, PEG10, NUF2, ASPM, SGO2, SPAG5, NUP58, KIF20A, CENPI, RAD54L, PIR, ZNF724, PSRC1, NCAPD2, GLYATL1, CASP8AP2, SCIMP, KRR1, DMBX1,
DDX50, CCP110, RUMY3, TICRR, CDK1, MKI67, PTTG1, PBK, NPAT, ADGRG5, RUMY4, POLK, DLGAP5, C16orf89
